# Vdr KO mouse GSE2421 sample 1153

Organism: Mus musculus
Source: Enrichr library Gene Perturbations from GEO
Set type: genes differentially expressed after knockdown, knockout, mutation or overexpression of the named gene
Resource: http://www.ncbi.nlm.nih.gov/geo/

Up-regulated or higher (292):
Rnf130, Hck, Lst1, AU020206, Alox5ap, Rheb, Ms4a7, Wnk1, Gm5805, Mafb, Clic1, Selenot, Igtp, Fgd2, Tprg1l, Fcgr3, Apoe, H2-Aa, Ms4a6b, Tep1, Cd151, Saraf, Fcgr4, Selenop, Clec7a,
Tyrobp, Rtraf, Cndp2, Cmip, Srgn, Hexb, Bloc1s4, Mpeg1, C3ar1, Rps11, Rtp4, Gclm, Anapc5, Pld4, Rhoq, Cxcl10, Fabp5, Basp1, Pttg1, Gm6788, H2-Eb1, P2ry6, Aif1, Lipa, Supt5,
Tnfaip2, S100a4, LOC100503721, Il2rg, Pacsin2, Cd72, Dnajc8, Gbp6, Lilrb4a, Rps14, H2-Ab1, Serp1, Atrip, Cited2, Gtpbp2, Rps21, Sun2, Arpc2, Clec4d, Rps23, Ypel3, Picalm, Lyz2, Capza2, Psme2,
Ptms, Ifit2, Vdac1, C1qa, Sub1, Irgm2, Cd99, Fgl2, Slc38a2, Rab8b, Rpl37a, LOC100044627, Hsd17b11, Stat1, Fermt3, Fcer1g, Chmp5, Hprt1, Cyrib, Fcgr1, Psmb9, Dynlt1a, Rpl9, Tgtp1, Rpl35a,
Slfn8, Rpl38, Morf4l1-ps1, Tmem68, Rac1, Mylip, Rpl26, Bscl2, Sh3bgrl3, Rpl17-ps10, Rps28, Arpc5, Zdhhc14, Snrpe, Rpl17-ps9, Psmb8, Ubc, Ero1a, LOC100504949, Tceal9, Cd44, Marcks, Myl12b, Vim, Rnf149,
Spi1, Txnip, Rpl36, Atp13a2, Zyx, Ptpn18, Mgst1, Rpl13a, Rtn4, Tma7, Mbnl1, Anapc13, Rnase4, Tm6sf1, Cmpk1, Serinc3, Rpl19, Snx5, Ifit1, Snrpa, Sat1, Reep5, Rps29, Tifa, Ifi209,
Pxn, Rpl39, Rps15a, Glipr1, Ccr5, Pitpna, Ppt2, Otulinl, Rassf5, Rps27rt, Rps4x, Csf1r, Dek, Mmp14, H3f5, Abcg1, Tmsb4x, Rhob, Cd47, Tgfbi, Psmb10, Serpina3g, Ifit3, Sft2d1, Evi2a,
Gstp1, Malat1, Cst3, Ywhab, Cept1, Ifih1, H2-DMb1, Rpl31-ps12, Ms4a6c, Parp14, Efhd2, Unc93b1, Nadk, Glrx, Sdcbp, Cyb5a, Gng5, H2-DMa, Adgre1, Mcl1, Ifi44, Ifi205, AY036118, Kcnn4, Oaz1,
Lyn, Ctss, Tmem176b, Ccl5, Itm2b, Rpl5, Gbp8, Tlr2, Bltp2, Ccnl1, Il18bp, Oasl2, Cd36, Fcgr2b, Ptprc, Rps25, Mertk, Eif3f, Arl5a, Cdipt, Igf1, S100a6, Gas5, Iigp1, Rpl31-ps17,
Gm10268, S100a11, Cd74, Mndal, Rbms1, Sumo2, Irf1, Plbd1, Limd2, Tuba1b, Clk1, Psenen, Zbp1, E430024C06RIK, Rps20, Themis2, Rps12, Lgals3bp, Evi2b, Prdx1, Shisa5, AF251705, Rpl23, Tmem243, Cd302,
Cbx4, Rpl7, Tab2, Cggbp1, Trafd1, Pabpn1, Pdgfc, Gm10335, Rpl3, Rpl37rt, Zfp622, Tspo, Calm2, Cxcl9, Coro1a, Gbp7, Bach1, Lpl, Timp2, Itgb5, Gm12191, Chmp4b, GM3601, Cd53, Rpl7a,
Rap1b, Ctsc, Nrp1, Asah1, Gm13430, Gbp2b, Uba52, Cxcl16, LOC100503055, Rps17, Parp9, Vamp8, Sem1, Cd48, Enc1, Clec4a2, Pnp

Down-regulated or lower (308):
Ctsa, Litaf, Ftl2-ps, Gm12508, Cd52, Atp6v0d1, Pgk1, Pabpc1, Plxnb2, Tagln2, Timm23, Psmb6, Eef1a1, Anpep, Cyba, Atp6v1f, Ccl4, Nme2, Aplp2, Cfp, Rpl4, Cope, Samhd1, Fen1, Creld2,
Cox6c, Atp6ap1, Cd274, Renbp, Micos10, Ucp2, Rnh1, B2m, Rack1, Hgsnat, Ccrl2, Cox5b, Psmb3, Irf8, Sbds, Acod1, Cstb, P2rx4, Atp5mj, Fau, Uqcr11, Ckb, Gpi1, Cox6a1, Grn,
Ppia, Rab7, Itgax, Ly6a, Rplp1, Mif, Sdc3, Ppt1, Spp1, Pdgfa, Npc2, Tmbim6, Mpc1, Ftl1, Gapdh, Stt3b, Gpr137b-ps, Ctsz, Atp6v1h, Emp3, Gm16374, Snx10, Tpi1, Psmb5, Npc1,
Smpdl3a, Polr2l, Atp5pf, Rps18-ps6, Atp5f1c, Fam162a, Oaz1-ps, Rps5, Actg1, Tpp1, Bax, Ear2, Cct6a, Sulf2, Prkar1a, Trem2, Ramp1, Vcp, Bkgd, Atp5f1d, Serpinb6a, Mt1, Cox5a, Rplp2, Ptma,
Tbxas1, Cd84, Ddost, Ctnnb1, Alas1, Slc38a1, Etfb, Ctsb, Anxa4, Lat2, Rcbtb2, Dhrs3, Cd14, Pgam1, Psap, Fam20c, Cd300lf, Gdf15, Rragc, Atp5f1e, Hspa5, Crip1, Rps16-ps2, Mcfd2, Arhgdia,
Ncoa4-ps, Lgmn, Capzb, Cebpb, Capg, Hnrnpf, Trf, Peds1, Slc25a5, Scarb2, Pla2g7, Galt, Esyt1, Rpl27a, Atp6v1g1, Tcirg1, Mindy1, Gusb, Ppp1ca, Nucb1, Hsph1, Sec61g, Cenpa, Wdr1, Pdia3,
Cerk, Cd9, Smdt1, Chchd2, Arpc1b, Pcna, Gng12, Ppa1, Rpl12, Gadd45a, Esd, Ilk, Hexa, Cox6b1, Tgm2, Gm8225, Bsg, Gpnmb, Gns, Cox17, Rac2, Syngr1, Vps28, Cox4i1, Myl6,
Gabarapl1, Ranbp1, Pi4ka, Rgs1, Spcs2, Ndufa1, Chchd10, Lgals3, BC031181, Pkm, Slc3a2, Lamp2, Ifitm3, Selenof, Atp6v1c1, Vps26a, Evl, Pmp22, Rplp0, Pld3, Cfl1, H2-K1, C1qc, Cd68, Comt,
P4hb, Eno1b, Atp5f1a, H2bc13, Fcrl2, St3gal5, Actn4, Eef2, Hmox1, Bri3, Actr2, Atp5mc1, Itgb2, Dnmt3a, Slamf9, Atp6v0e, Naglu, AW112010, Gba1, Ppib, Aldoa, Niban2, Neat1, Tmem106a, Psmc3,
Aldh2, Pebp1, Cyfip1, Mdh2, Anxa5, Tmsb10, Ndufa8, Lrp1, Slc29a1, Gas6, Atp5mc3, Actb, Elp1, Sema4d, Ctsh, Ap2s1, Ndufa13, Lamp1, Mroh1, Psmd8, Gde1, Atp1b3, Plk2, Hpcal1, Slc11a1,
Spg21, Jdp2, Rpl6, Ccl6, Pfn1, Msrb1, Gbp2, Idh1, Ldha, Lgals1, Rilpl2, H3f3b, Taldo1, Gpr137b, H2-T23, Tent5c, Plin2, Gpx4, Mfge8, Psmd2, Atp5f1b, Rpn1, Cytip, C3, Gm2a,
Ndufs3, Uqcr10, Ndufs7, Akr1a1, Igf2r, Rpl8, Rpl41, Chchd2l2, Ndufa11, Antkmt, Cox8a, Rps18, Gabarap, Hopx, Hint1, Rps3, C1qbp, Tom1, Ndufc1, Ly86, Ifitm6, Calr, Aco2, Ctsd, Slamf8,
Ppdpf, Rps2, C1qb, Vdac2, Rpl10, Sdhb, Dpp7, Cd82

Study: GSE2421
